Genes Up-Regulated In iSPNs Of 6 Mon HdhQ50 Vs HdhQ20 PMID32681824
Homo sapiens, Enrichr library HDSigDB Human 2021

Study: PMID:32681824
Set type: gene signatures collected for Huntington's disease research
Resource: https://www.hdinhd.org/

Genes (102):
CCDC184, CIBAR1, NEK6, TRIM56, HNRNPDL, MYNN, HNRNPK, XRCC2, TMEM42, DDX47, CBFB, ABHD14B, SRSF5, EYA1, SGPL1, KLF9, PDCD4, DERA, BHLHE41, TSLIG3A, HIF3A, MT1X, SIRT1, PWWP2A, CIART,
TOE1, SUB1, NUDT12, LGALS8, CIPC, CDC42, RTCB, MREG, PEX2, TIMM29, CCND2, SLC25A15, PPP1R2B, RAD18, ID4, HMGN2, ARHGAP11A, SPC24, SNAPIN, PATZ1, PSMA1, TOR1AIP1, RASL11B, NAA30, MEMO1,
RBM3, UBXN7, TBCCD1, GPN3, NUDT4, DCLK1, PPP1R2, GPR146, SHISA5, GPCPD1, NUS1, NR1D2, NR1D1, ARMC7, AKIRIN1, VPS4A, BHLHE40, FUS, ACYP1, HSPA9, PHYH, HLF, MT2A, BNIP3, FAM76A,
SRSF3, SCNN1A, DOCK7, TCEA2, PPP1R2P1, PKIA, CIRBP, CRPPA, DLD, COQ10B, CARNMT1, SSB, ARL16, SLC27A1, S100B, BMPR1B, USP2, B3GLCT, TBC1D23, UBE3A, GHITM, BUD13, ATG5, HMGN3, SLC7A2,
CENPQ, CLN6
